Organism: Homo sapiens
Source: CM4AI KOLF21J CRISPRi Gene Perturbation Atlas, Harmonizome

Up-regulated genes (292):
CLEC18A, TSSK4, ABCG4, MARVELD3, EMCN, ANKRD7, RCVRN, RPL30, MR1, RPL13A, TSGA13, NPW, RNF133, CCDC159, C1orf162, SLC11A2, RPL11, HAMP, RPS15A, RPS27A, MGAM, PRIM1, GPR37L1, GSTT2, RPS8,
NMBR, LVRN, TNR, ADTRP, C1orf232, FAM240C, CDKN1C, CRYGN, DCLRE1B, CLCN5, GLP2R, GLOD5, MRPS5, UBE2D1, PIP, ITGB3, PMIS2, DNAJC18, BRI3, RPL22, RAB36, NELFA, ATP6V1B2, TMIGD3, GEMIN6,
MT2A, RTN4RL1, SERPINE1, CLDN34, GRK2, GPR83, CCDC87, SRARP, ZNF750, METTL16, OGFOD2, RPS7, BIN2, TSLIG2, GZMM, UBA52, TPD52L1, ZNF724, CBX8, EIF4A2, GNAI1, UBE2D3, SPTBN4, ENTPD8, DDT,
WNT16, IL1B, OOSP3, UNC5D, H2BC1, KLK5, LOC102724877, COL6A2, OR5B2, KPNA7, C2CD4B, SCN10A, WNT11, MEIKIN, POU1F1, OLIG1, FAM167A, KCNJ1, TAPT1, TRPV5, ATOH7, RPL12, CASQ2, MAGEC3, CDPF1,
COL17A1, CXCL14, RPL18A, NRROS, COX4I1, DCP1B, RPLP2, USH1G, B3GNT4, H3-3A, XAF1, RFX6, LYST, RBM3, TNMD, EPOP, APLF, H3C13, TOR1AIP1, PSORS1C1, KITLG, BRK1, RPL32, RRAS, ECHDC3,
C20orf202, SVOP, CD99, DDX20, CYP3A5, SAXO3, RELT, HSPA8, UQCRB, GAPDH, LRRC32, DTWD1, CCT5, FNDC8, SNU13, PKN2, RPL13, EOLA1, UBXN10, AEBP2, EEF1B2, WNT7A, ESYT2, FBXO40, RGMB,
BLTP1, LSM5, COX6B1, C3orf85, UNC13C, TRIM50, RBP4, RPL10, SNAP91, CMC2, CFAP96, ACAD9, TBX10, PPIH, ARHGAP11B, BHLHE41, UGT2B15, EOLA2, ZNF467, PCDH11X, ZNF287, CFAP276, MSR1, DACT3, CXCL16,
ARSA, PDCL, ITSN2, CCDC81, TIE1, TEKTL1, AP5M1, KCNE1, SFTPC, COX7A2L, BARX2, LHX5, NDUFB7, RAX, SPACA5, PSD2, RPS13, ADAM21, RNASE1, ABCA10, CXorf58, GATA3, ALDH1L1, ACOT12, KCNK3,
TMEM275, CATIP, RPS5, FTL, PGBDF, DCAKD, KCNA7, RPS21, NUTM2B, PRR30, BTG4, RAB5C, ZNF573, AADACL3, SNRPF, TEDC1, EIF1, ATP6V0A4, NRGN, CALM3, TUSC1, PASD1, FAM162A, GSTP1, PPP2R2C,
TRIM60, KCNJ2, NPC1L1, A2M, PRELID1, SNRPG, GOLGA3, P2RY12, PLCXD3, MUC4, COX7C, ENDOU, RBM24, H2BC10, TMPRSS5, SLC38A8, APOD, CMSS1, ATP5MC2, RPL31, RPS12, CCDC179, ZNF274, TBC1D13, CYP26C1,
NELL1, BNIP3, DDC, PMP2, KCNT1, EEF1A1, CPNE8, ROPN1L, C2orf78, ATP5F1A, MYLK2, KRT17, EDN2, BSND, RPL18, TBXT, VSIG10L2, PCDHA6, RPL35A, MAP3K19, RPL37, MYLK4, ZFP14, CSF2, CBX7,
ETV2, PWWP3B, BHMT, PEX11A, PPIA, PLA2G5, TREH, FOLR1, RPS18, ZHX3, S100A1, DQX1, C9orf57, CREB1, SNRNP70, RPL15, TXLNB

Silenced gene: NDUFB8
